Organism: Homo sapiens
Source: CM4AI KOLF21J CRISPRi Gene Perturbation Atlas, Harmonizome

Up-regulated genes (240):
ABCD2, ADAMTS17, ADPRS, ADRB1, AMER3, AMPD1, ANGPTL5, ANGPTL8, ANKRD55, ANXA8, AQP7, B3GALT2, BIN2, BMF, BNC1, BPIFB1, C10orf53, C11orf87, C1GALT1C1L, C20orf204, C21orf140, CA6, CALHM1, CALML6, CARD18,
CCDC17, CCDC195, CCDC197, CCDC32, CCL27, CD8B2, CDC27, CELSR2, CHRFAM7A, CHRNA1, CIMIP4, CLMP, CLRN2, COX6A2, CRHR1, CRYBB3, CXCL1, CXCL13, CXorf49C, CYC1, CYP26B1, CYP3A43, CYP4F12, DBH, DEFB134,
DIO3, DIP2A, DLK1, DMRTA2, DNAI2, DORIP1, DSG1, DSG3, DUSP29, EIPR1, ENDOU, EPB41, EPX, EVI2A, F5, FAM153A, FAM216A, FAM221B, FAM228A, FAM237A, FCER1A, GAB4, GGN, GNAI1, GNB1,
GNPAT, GOLGA3, GPR119, GPR149, GPR15LG, GPR37L1, GPR61, GRIN3A, GUCY2F, GXYLT2, H2BC3, H4C16, HK3, HMGB4, HMGCLL1, HSD11B1, HSPB9, HTR4, ICAM1, IGF2, IL5RA, IMPG1, IRX1, ISLR2, ITGA8,
ITGAL, KHDC3L, KLK3, LAPTM5, LARP7, LAS1L, LGALS12, LIPK, LIX1, LOC124902436, LPA, LRRC3, LVRN, LYSMD4, MAB21L2, MEP1A, MISP3, MKI67, MNX1, MROH1, MS4A6E, MT4, MTCL2, MTMR3, MYH7B,
MYL4, MYO7A, MYOT, NAP1L2, NAPSA, NCBP1, NOTCH2, NOTCH2NLB, NOX3, NPAS4, NPIPB7, NPSR1, NR5A1, NXPE1, NXPE4, NYX, OCM, OCSTAMP, ODAPH, ODF1, OOSP3, OR13A1, OR52H1, OR52N2, OR9Q1,
ORM2, OXGR1, PAGE4, PCDHA6, PCDHAC2, PCDHB11, PCDHGA4, PCDHGB4, PCP2, PDE8A, PHIP, PKP4, PLA2G2C, PLA2G5, PLN, PLPP4, POPDC1, POU4F1, PPP1R14D, PRR20G, PRSS33, PRSS36, PRSS41, PTH2, PXT1,
RASGEF1C, REELD1, RGS2, RNF113B, RTP3, RUNX3, S100P, SEPTIN12, SERPINF1, SF3B2, SH3BP4, SIRPB1, SLC15A5, SLC23A1, SLC25A31, SMIM35, SNF8, SPINT3, SPIRE2, SRR, STOML3, SVOP, SYCP2, SYNE3, SYNGR4,
SYT5, SZT2, TACR2, TARM1, TAS1R3, TAS2R10, TAS2R19, TBC1D10C, TBX3, TCAF2, TCL1A, TEKT1, TEX12, THEMIS, THRB, THSD8, TLDC2, TRAPPC9, TSC22D3, TSSK4, TTLL8, TUBB1, TUBG2, UBASH3A, UMOD,
UPK1A, UTS2, VPREB3, VSIG10L2, VSIR, WARS2, WNT7B, WNT9B, XCL1, YIPF7, ZDHHC4, ZIC4, ZMYM3, ZNF284, ZNF799

Silenced gene: RADX
